IRAK1
Homo sapiens, Harmonizome dataset CM4AI KOLF21J CRISPRi Gene Perturbation Atlas

interleukin-1 receptor-associated kinase 1. This gene encodes the interleukin-1 receptor-associated kinase 1, one of two putative serine/threonine kinases that become associated with the interleukin-1 receptor (IL1R) upon stimulation. This gene is partially responsible for IL1-induced upregulation of the transcription factor NF-kappa B. Alternatively spliced transcript variants encoding different isoforms have been found for this gene. [provided by RefSeq, Jul 2008] (NCBI Entrez Gene Database, 3654)

Set type: gene perturbation
Association: gene-gene perturbation associations by differential expression of gene A following perturbation of gene B
Measurement: gene expression by RNA-seq

Increased expression (259):
C2orf66, GUCY2F, ECM1, APBB1IP, SERPINB11, TMEM235, F2, KHDC3L, TLR7, PRR4, CFAP99, GCGR, PBOV1, ASPA, CARD18, SNX31, THSD8, ASCL5, KCNK4, CHRDL2, SERPINA10, RAB7B, IRAG2, GBP3, PAX6,
KCNJ1, PI16, TMEM191B, SERPINA11, ANKRD22, PRELP, MGAM2, OSGIN1, UNC13C, CASP4, PEAR1, HSD3B2, SSTR3, SLC28A2, BMP3, SLC39A12, LGALS2, GALR2, GRP, TECTB, MIXL1, TPRX1, BFSP2, NAA11, S100A5,
GPR26, BIRC7, ODF1, C9orf152, EDDM3A, MROH2B, ARRDC5, ADAT3, NR2F1, SPATA31H1, STMN4, OR2T8, SPRR2A, CSAG1, ZG16B, DYNAP, LTK, NPIPB7, GDF7, HTRA4, CYP21A2, LY6S, CIMIP7, EXOC1L, WASL-DT,
TEX55, BNIP5, CLXN, ZNF728, HBG2, TAS1R2, OOSP1, ACTL10, OR4N2, IZUMO4, RAET1G, RAET1E, SLC22A16, GPR6, TMPRSS11F, LILRA6, ACOT4, DTHD1, RGS21, MYOC, KCNT1, SLC45A2, BHLHA9, ASB11, SCRT2,
PTP4A1, MAG, SLC26A9, CD34, OPRK1, HKDC1, FAM25C, CGB2, KCNN4, TIPE2, RNF225, EPO, SAMD7, SULT1E1, AQP10, CHRM1, PATE1, FGF17, DBX2, SPINK9, TPSB2, NXNL1, LRCOL1, CST7, BTNL3,
FAM163A, KRT15, WNT7B, OR3A1, RORC, BPIFB4, PRSS54, BPIFB1, SLFN12L, GPBAR1, MT1B, KCNA5, RNF148, NLRP5, HPGDS, PSMA8, ADAM18, GREM1, PGM5, ANGPTL3, BANF2, FKBP1C, OR52N5, HLA-DQB2, REG1A,
LRRC31, MSLN, PDCD1LG2, GDPD4, PLA2G12B, SOSTDC1, APOL6, CFI, GCM2, LRRC25, FEV, DEFB123, SERPINB8, NAALADL1, TGFB2, CIMAP1D, ZBTB20, ISG20L2, SLC8B1, ARL13B, NCDN, DNAI2, SLC26A7, SARDH, RNF38,
CIP2A, GAPDHS, TNFRSF6B, SMIM41, AZGP1, CTXND1, CCDC9B, WNK4, DAND5, SS18, C1orf162, SDS, C9, CHAD, COXFA4, RRN3, DBNDD1, NUAK1, MSH6, MLLT10, ARL5A, REV3L, UBE2G2, BCO1, DSCAM,
ZNF724, SRPK2, RAB14, HIP1R, BHLHA15, IRF4, LDB1, IDH3A, PTPN3, PPIL4, RARS2, RCC2, TOMM7, LARP7, ZBTB14, XRN2, ZBTB4, UQCRH, SRSF12, EBNA1BP2, BAG6, PCDHB15, RPS21-DT, HMGB3, MKNK2,
BRD8, CPA6, PIERCE2, FAM184B, ST3GAL1, PLPPR3, MTFR2, HSDL2, IQCE, MED21, HDIP1, DGLUCY, UBXN7, QRSL1, LPIN1, TMEM260, DNAJC30, APEX2, MAML1, SLC35E1, ZNF595, ZNF701, BIN3, RBL1, F11,
RERGL, RBPJL, NUTM2G, ANKRD36, CFAP298, TERT, RSPRY1, PPIL3, PHYKPL

Decreased expression (122):
- XK (X-linked Kx blood group antigen, Kell and VPS13A binding protein)
- DNAJC28 (DnaJ heat shock protein family (Hsp40) member C28)
- KLK4 (kallikrein related peptidase 4)
- POSTN (periostin)
- DCAF12L2 (DDB1 and CUL4 associated factor 12 like 2)
- HRH4 (histamine receptor H4)
- ASB15 (ankyrin repeat and SOCS box containing 15)
- ENTHD1 (ENTH domain containing 1)
- CYP2E1 (cytochrome P450 family 2 subfamily E member 1)
- PON1 (paraoxonase 1)
- TWIST1 (twist family bHLH transcription factor 1)
- IL17RE (interleukin 17 receptor E)
- MECR (mitochondrial trans-2-enoyl-CoA reductase)
- R3HDML (R3H domain containing like)
- KCNJ4 (potassium inwardly rectifying channel subfamily J member 4)
- ALOX15B (arachidonate 15-lipoxygenase type B)
- PAX7 (paired box 7)
- PAX5 (paired box 5)
- CORO1A (coronin 1A)
- LANCL3 (LanC like family member 3)
- ADTRP (androgen dependent TFPI regulating protein)
- SYCP1 (synaptonemal complex protein 1)
- PLAC8 (placenta associated 8)
- CASQ1 (calsequestrin 1)
- PNMA8C (PNMA family member 8C)
- MINAR2 (membrane integral NOTCH2 associated receptor 2)
- KCND3 (potassium voltage-gated channel subfamily D member 3)
- KLK5 (kallikrein related peptidase 5)
- ISL2 (ISL LIM homeobox 2)
- LOC114841035 (uncharacterized LOC114841035)
- TMEM255A (transmembrane protein 255A)
- TM4SF19 (transmembrane 4 L six family member 19)
- CDKN2A (cyclin dependent kinase inhibitor 2A)
- CAMK2B (calcium/calmodulin dependent protein kinase II beta)
- FBP2 (fructose-bisphosphatase 2)
- BATF2 (basic leucine zipper ATF-like transcription factor 2)
- CLDN1 (claudin 1)
- METTL27 (methyltransferase like 27)
- CIB1 (calcium and integrin binding 1)
- DNAJC5 (DnaJ heat shock protein family (Hsp40) member C5)
- BNC2 (basonuclin zinc finger protein 2)
- ACADL (acyl-CoA dehydrogenase long chain)
- MSL3 (MSL complex subunit 3)
- ZNF530 (zinc finger protein 530)
- TCEAL1 (transcription elongation factor A like 1)
- NFKBIA (NFKB inhibitor alpha)
- TRIM73 (tripartite motif containing 73)
- GULP1 (GULP PTB domain containing engulfment adaptor 1)
- PHETA2 (PH domain containing endocytic trafficking adaptor 2)
- FXYD1 (FXYD domain containing ion transport regulator 1)
- APRT (adenine phosphoribosyltransferase)
- ZNF454 (zinc finger protein 454)
- ZNF24 (zinc finger protein 24)
- CFLAR (CASP8 and FADD like apoptosis regulator)
- CCDC138 (coiled-coil domain containing 138)
- ATG14 (autophagy related 14)
- CLTC (clathrin heavy chain)
- DENND4C (DENN domain containing 4C)
- SLC33A2 (solute carrier family 33 member 2)
- SLC27A4 (solute carrier family 27 member 4)
- ZMYM1 (zinc finger MYM-type containing 1)
- STX7 (syntaxin 7)
- GEMIN8 (gem nuclear organelle associated protein 8)
- ZNF628 (zinc finger protein 628)
- H4C6 (H4 clustered histone 6)
- SLC37A2 (solute carrier family 37 member 2)
- MBLAC1 (metallo-beta-lactamase domain containing 1)
- SPACDR (sperm acrosome developmental regulator)
- VOPP1 (VOPP1 WW domain binding protein)
- BRAP (BRCA1 associated protein)
- MPG (N-methylpurine DNA glycosylase)
- MTHFD2 (methylenetetrahydrofolate dehydrogenase (NADP+ dependent) 2, methenyltetrahydrofolate cyclohydrolase)
- RLN2 (relaxin 2)
- ANKLE2 (ankyrin repeat and LEM domain containing 2)
- ADGRG2 (adhesion G protein-coupled receptor G2)
- ST3GAL3 (ST3 beta-galactoside alpha-2,3-sialyltransferase 3)
- PPP1R11 (protein phosphatase 1 regulatory inhibitor subunit 11)
- IGSF22 (immunoglobulin superfamily member 22)
- WDR87 (WD repeat domain 87)
- TBX15 (T-box transcription factor 15)
- C1orf116 (chromosome 1 open reading frame 116)
- HLA-B (major histocompatibility complex, class I, B)
- MAST4 (microtubule associated serine/threonine kinase family member 4)
- SNRNP25 (small nuclear ribonucleoprotein U11/U12 subunit 25)
- NFIB (nuclear factor I B)
- PABIR1 (PP2A Aalpha (PPP2R1A) and B55A (PPP2R2A) interacting phosphatase regulator 1)
- SLC25A20 (solute carrier family 25 member 20)
- GHRHR (growth hormone releasing hormone receptor)
- TNNT1 (troponin T1, slow skeletal type)
- DAZAP2 (DAZ associated protein 2)
- PDE7A (phosphodiesterase 7A)
- ZNF577 (zinc finger protein 577)
- TFCP2L1 (transcription factor CP2 like 1)
- ACE (angiotensin I converting enzyme)
- ZNF385C (zinc finger protein 385C)
- TESC (tescalcin)
- TSPAN31 (tetraspanin 31)
- WARS2 (tryptophanyl tRNA synthetase 2, mitochondrial)
- ILDR2 (immunoglobulin like domain containing receptor 2)
- POLR1D (RNA polymerase I and III subunit D)
- FOSL2 (FOS like 2, AP-1 transcription factor subunit)
- RGPD6 (RANBP2 like and GRIP domain containing 6)
- APPL2 (adaptor protein, phosphotyrosine interacting with PH domain and leucine zipper 2)
- FBXO11 (F-box protein 11)
- GABRP (gamma-aminobutyric acid type A receptor subunit pi)
- KIAA1671 (KIAA1671)
- STMN3 (stathmin 3)
- PLEKHG4 (pleckstrin homology and RhoGEF domain containing G4)
- ARL14EP (ARF like GTPase 14 effector protein)
- ARIH1 (ariadne RBR E3 ubiquitin protein ligase 1)
- ITM2C (integral membrane protein 2C)
- DPH5 (diphthamide biosynthesis 5)
- SPRY2 (sprouty RTK signaling antagonist 2)
- IRAK1 (interleukin 1 receptor associated kinase 1)
- ADNP (activity dependent neuroprotector homeobox)
- PRR13 (proline rich 13)
- WDR59 (WD repeat domain 59)
- CUZD1 (CUB and zona pellucida like domains 1)
- ITFG1 (integrin alpha FG-GAP repeat containing 1)
- HDHD5 (haloacid dehalogenase like hydrolase domain containing 5)
- TMCC3 (transmembrane and coiled-coil domain family 3)
- UST (uronyl 2-sulfotransferase)
